Organism: Homo sapiens
Source: Harmonizome dataset LINCS L1000 CMAP Signatures of Differentially Expressed Genes for Small Molecules
Set type: small molecule perturbation
Association: gene-small molecule associations by differential expression of gene following small molecule perturbation
Measurement: gene expression by L1000 assay

Increased expression (73):
1060P11.3, ABCA1, ACTG2, ADH1B, ANK3, ARID5B, ATF3, BCL2A1, BIRC2, C7, CBLB, CCN2, CD55, CD59, CDKN1B, CEMIP, CHIC2, CITED2, CLC, CLDN4, COBL, CXCL8, CYP1B1, DDIT3, DEPP1,
DKK1, DST, DUSP6, EFNB2, EIF5, ELF5, ERBB4, FAM13A, FLNA, FOSB, GADD45A, GADD45B, GMDS, HBP1, HSPA6, IFRD1, IGF1R, KIF14, KLHL21, KRT81, LETMD1, LIMCH1, MAFB, MCOLN1, MET,
MPPED2, NBPF10, NEDD9, NIBAN1, NR2F1, NUPR1, OXTR, PLAT, PMAIP1, PPP1R15A, PRG2, PRKCH, PTGS2, RSRP1, SLC35E2B, STX1A, TBX2, TFPI, TM4SF1, TNFAIP3, TREM1, TSC22D3, ZNF277

Decreased expression (45):
ADO, ALDH1A1, CALML3, CCND1, CCNE2, CDC25A, CRABP2, CRIP1, CRNN, CTSZ, DDIT4, DERA, DHCR24, EPB41L3, FABP5, FGA, FN1, GJA1, GSTA1, HHEX, HSPA1A, JMJD6, KLK13, KRT5, KRT6A,
LAPTM4B, LOC283683, MAT2A, MTSS1, MXRA7, NDN, NEFH, NNMT, PI3, PTPRE, QPCT, RRS1, SCD, SERPINB3, SERPINB4, SPRR1A, SPRR2B, TMEM70, TMSB15A, YTHDF1

Set: BRD-K40175214_torin-1_HME1_3_h_3.33_um
